TCN2
Homo sapiens, Enrichr library LINCS L1000 CRISPR KO Consensus Sigs

Set type: genes differentially expressed after knockdown, knockout, mutation or overexpression of the named gene
Resource: https://maayanlab.cloud/sigcom-lincs/#/Download

Up-regulated or higher (246):
HSPA1A, BST2, ATF3, DHRS2, SAMD4A, PEG10, HOMER1, FAM13B, COL15A1, ADCY9, SEMA6A, PNN, MAP1LC3B, TIMM22, FLRT3, IL6, ESR1, RBP4, NFKBIA, HERC5, IFIT1, BEX4, COX7A1, WWC1, GPX7,
EFHD1, BCAT1, NOLC1, SP100, NPIPA1, FNDC3B, KRT14, TRPS1, SNAPC1, NXN, DNAJB2, INSR, RBMS1, GNG11, IGF2BP2, DNMT3A, KRT7, GADD45A, MPDZ, IFI6, DPT, EIF3A, ATP6V1G1, ECM1, HSPA5,
IFRD1, RPS27L, SLC38A1, S100A11, CDV3, ARMCX1, SFRP1, DLC1, STK10, CYP4B1, BBX, ZMAT3, GNAS, TTN, PLIN1, WASL, FXR1, TENT5A, GOLGA8A, CTSA, PPIF, SCGB2A2, PIP4K2A, MAMLD1, CYB5R2,
IFIT3, CKM, SLCO3A1, CRISP3, PTPN13, SCGB2A1, RND3, NAV2, UCP2, ADGRF5, MGLL, SETD5, RRAGD, DDX21, KLHL41, HNRNPA1, NCK2, PPP1R1A, INPP4B, POSTN, KRT23, MFAP5, ASS1, ZDHHC6, TNNC1,
IL1RN, THBS2, CDC42SE1, RRAGC, CRYAB, NFIB, IGF1R, CAP2, PTPRM, AZGP1, IER5, PROM1, SIX1, MX2, NOTCH2NLA, TACSTD2, PAPSS2, HSPB8, ANXA3, CDR2L, TGFBR3, PBX3, TIMP1, CXCL8, LMO2,
IRS1, CCNL1, DEFB1, PLAAT3, GAS1, RBP1, GULP1, LRRFIP1, SETX, DST, GRAMD2B, GPX3, CXCL14, CUX1, ELK3, IL6ST, AHSA1, PMAIP1, RFTN1, GOLGA8H, ZCCHC2, TFRC, FHL1, TICAM1, GLA,
TNNC2, PXDN, XAF1, TNNI1, ITIH5, RBM39, ASAP2, RSAD2, RIPK2, EIF5, DNAJA1, CSRP2, PDZD2, IFI44L, IFI27, ZNF83, NBPF10, LPL, ZNF281, ZNF91, OXTR, LAMP5, EGFL6, MVP, ADIPOQ,
ELF1, SGCE, MEIS1, CRK, KLHL24, PEG3, EEF1A2, CRABP2, AMIGO2, PELI1, CCND3, EIF5B, TNFRSF10B, PLK2, PIEZO2, COQ8A, SLC31A2, CTSD, KLF6, ANKRD11, ARHGAP29, G0S2, AMOTL2, PLK3, IRX5,
SLC43A3, PDGFC, PFKFB3, MYO1B, ABLIM1, RBM26, SF3B1, ISG15, IFI44, DKK1, TMCC1, SLC39A6, SLC1A1, LY6E, MX1, LIMCH1, CHGB, WSB1, RAB11FIP1, TFPI2, CDKN1A, IRS2, TSPYL5, HSPH1, ACSL1,
FHL2, MYL1, RABGGTB, RET, HMOX1, SERPINB2, SCGB1D2, ARMCX3, ADGRL2, ZBTB35, FABP4, TASOR2, RTN2, JMJD1C, SLPI, PPFIBP1, MYO6, MT2A, HEATR1, SCUBE2, ADAMTS1

Down-regulated or lower (246):
PSIP1, GALNT12, HMGB3, OLFM4, LPAR6, ZG16, GJA1, CETN2, MPP1, CCR5, SLAMF7, CIT, TMEM176B, C1QB, HLA-DQA1, PIGR, GSTT1, RTN1, GLO1, HMGCS2, CAMK2N1, TM6SF1, NKG7, SLC37A4, AMD1,
CHST2, HMMR, IL2RG, NEK2, FLOT2, SCN3A, FCGBP, CDH1, KDM5D, TSPAN6, C1QA, TPSAB1, PLA2G7, STEAP1, TUBB2A, TSPAN8, DPYSL3, IDO1, CD48, HEPH, NDRG1, RPS4Y1, SORD, AOC1, GZMH,
EIF5A, CCR2, TMEM176A, DCK, CD8A, APOL3, POU2AF1, FUCA1, CLCN3, LGR5, CASP1, NDP, ECI2, CD177, JCHAIN, UBE2S, INSIG1, MUC2, NMU, TMEM38B, ADD2, TMEM14A, SYNGR3, GIMAP4, MEP1A,
BIRC5, ADORA2B, DIRAS3, EIF1AY, VSNL1, LSM2, TGFBI, KRT20, NDC80, TXNIP, PCCA, RNASE6, USP7, GZMK, BCL2L14, REG3A, DEFA5, EPHB2, SLC16A1, GZMA, KLRK1, KIFAP3, SDHAF3, GPX2, TPSB2,
CHI3L1, ATP10B, DUOX2, IL2RB, ID1, IKZF1, GZMB, IGFBP5, PKM, FBXO3, CALML4, EIF2AK1, POF1B, SERPINB9, CKB, PRF1, EPHX2, DHRS11, TFF3, CNTNAP2, CDC42EP4, AKR1B10, LTBP1, SRGN, ALDH1A1,
GCLC, SCNN1A, CLEC5A, PLA2G2A, OGFOD3, MMP12, NPRL2, CD38, DLGAP5, TMPRSS2, MSMB, FECH, LGALS4, BLVRB, CCNB1, SELENOP, CLCA1, TRIB2, PLBD1, FCER1A, TNFRSF17, RRM2, IGFBP2, CHEK2, SLC26A3,
HSD11B2, L1TD1, BCR, TMEM35A, SERPINB3, FZD5, C1R, HBB, PTPN22, ITGA6, DCXR, USH1C, IGFBP6, TMEM106C, RIMS3, RAB20, HMGB2, IGSF6, NRN1, GLUL, SRD5A1, RPS5, PCSK1, IFITM1, ANG,
TM9SF3, CBX7, TMEM158, RANBP1, GNLY, YWHAH, HPF1, ID4, CPA3, IL7, ACTG2, VCAM1, CLEC10A, MCM5, LYZ, SPINK4, SERPINB4, ACE2, NUSAP1, NOX1, PCP4, RARRES1, CD9, APOBEC3G, EGLN3,
IRF2, CXCL9, LEFTY1, STK38L, GSTA4, RXRA, CEACAM7, NTS, SOX9, GANAB, CD3E, FABP7, FABP1, FGL2, POLG2, ADAMDEC1, VOPP1, SLC25A11, PGD, NBL1, HSD11B1, SIRT3, NFE2L3, PRC1, CST7,
FGFR3, SLC6A8, CDH17, ENO2, GAPDH, CASP10, CD2, LEF1, XCL1, KIF11, PI3, POLE2, KLRB1, RNASE1, CEACAM6, NELL2, MXRA7, CEACAM5, RNF43, AGR2, DEFA6
